Organism: Homo sapiens
Source: Harmonizome dataset Tahoe Therapeutics Tahoe 100M Perturbation Atlas
Set type: drug perturbation
Association: gene-drug perturbation associations by differential expression of gene following drug perturbation
Measurement: gene expression by RNA-seq

Increased expression (100):
UBC, AHNAK, FLNB, HSP90B1, EEF2, ABCA1, IGFN1, MDM2, UAP1, CALR, HSP90AB1, HSPA5, OGA, SH3BP5, NPM1, PSD3, RPS27A, BNIP3L, MYH9, COL3A1, RTN4, STC1, JUN, KCNMA1, RHOBTB3,
CANX, PDIA4, BACE2, ANKRD36, TRIO, DPYSL2, FNDC3B, SEPTIN9, ARL6IP1, CD44, PTK2, APP, ELL2, PALM2AKAP2, SCD, POLR2A, HDAC9, PLOD2, RABGAP1L, TNFRSF10B, DLG1, SET, RASA3, PCBP2, TANC2,
SPTBN1, PRELID2, GOLGA4, EPAS1, MARCHF6, PPP1R15A, RUNX1, ABTB3, IQGAP1, P4HA1, MYADM, NAP1L1, CALU, ARRDC3, ZNF638, ARFGEF3, TPM3, KLF7, SLC22A23, CERS2, CD99, TM9SF3, VPS13C, CCNY, C1D,
KDM3A, SPDYA, NEFL, EIF4A2, CDC42BPA, DPYSL3, HUWE1, HLA-E, DOCK5, GIGYF2, SUPT6H, ATXN1, SLC2A3, DNAJC5, FMNL2, SRRM2, ARHGEF10, DCAF6, AFF3, MGAT5, PCM1, AKT3, HDLBP, MEF2A, NGLY1

Decreased expression (100):
IGFBP3, TMSB10, SPARC, MAP1B, PODXL, S100A10, FN1, ABI3BP, SAMD9, SUCNR1, PRSS23, VIM, ZC3HAV1, KCNQ5, ADAMTS6, RSAD2, HLA-B, CSTB, B2M, CCND1, TAGLN2, PLAT, RIGI, IFIT2, ZFP36L1,
SERPINE1, IFIT3, MT2A, DIRAS3, CDH13, GAPDH, SEMA5A, PFN1, IFI6, IFITM1, LMNA, LRRC17, AKAP12, ISG15, SLC38A1, S100A6, SORBS2, S100A4, MX2, CD59, FLT1, TUBB4B, CYTH3, IL7R, HSP90AA1,
POTEF, PKM, NAV1, IFITM3, CACNA2D3, TFPI, S100A11, TPM1, DCLK2, COL8A1, BSG, LRRFIP1, CALM2, IFI27, SP100, LGALS1, RPL35A, MACF1, ITGA3, HLA-A, CKAP4, FSTL1, OASL, CDC42EP3, ITGA5,
MARCKS, MT1X, WARS1, MSI2, HSPB1, CDK6, SEC61G, LY6E, TPI1, HLA-C, IFI16, TUBB, DKK3, TIMP2, KRT81, TENM3, GARS1, STAT1, RPS6KC1, TNS3, DCBLD2, DDX60, S100A9, MEIS2, BHLHE40

Gene set: Ropivacaine (hydrochloride monohydrate)_A-172
Ropivacaine (hydrochloride monohydrate) perturbation in A-172 cell line (Tahoe Therapeutics)
